Set: CPC015 ASC 24H-bumetanide-10.0
Species: Homo sapiens
Database: Enrichr library LINCS L1000 Chem Pert
Set type: genes differentially expressed after treatment with a drug or compound
Resource: https://clue.io/

Up-regulated or higher (13):
RELB SYNRG PRDM4 PTMA KCNJ12 MVB12B BIN3-IT1 DOCK6 NR4A2 SPATA6 HUS1 OR1D2 PRPF18

Down-regulated or lower (36):
ABCA2, ABCF3, ACYP2, AMZ2, APOC4, APOE, ASGR2, BHMT2, CCDC15, CD33, CEACAM5, DDX19A, DLEC1, DYNC2LI1, FN1, G3BP1, GHR, ITGAE, LEPR, MTCL1, NIBAN1, POLR1HASP, PPIG, PRKACA, ZNF839,
ZNF84, ZNF93, ZNHIT1, ZNRF4, ZP2, ZPBP, ZRSR2, ZSCAN12, ZSCAN16, ZYX, ZZEF1
